Set: BA-41-QF30_0.1uM
Species: Homo sapiens
Database: Harmonizome dataset NIBR DRUG-seq U2OS MoA Box Gene Expression Profiles
Description: Dose=0.1uM, N-[[2-(2,6-dioxopiperidin-3-yl)-1-oxo-3H-isoindol-5-yl]methyl]-2-phenylacetamide (Novartis, 162651960)
Link: https://pubchem.ncbi.nlm.nih.gov/compound/162651960
Set type: drug perturbation
Association: gene-drug perturbation associations by differential expression of gene following drug perturbation
Measurement: gene expression by RNA-seq

Increased expression (29):
- RPL18A (ribosomal protein L18a)
- RPS29 (ribosomal protein S29)
- RPSA (ribosomal protein SA)
- RPS3 (ribosomal protein S3)
- NDUFA9 (NADH:ubiquinone oxidoreductase subunit A9)
- RPS15 (ribosomal protein S15)
- TBCB (tubulin folding cofactor B)
- NDUFB10 (NADH:ubiquinone oxidoreductase subunit B10)
- RPL18 (ribosomal protein L18)
- RPS27 (ribosomal protein S27)
- KPNA2 (karyopherin subunit alpha 2)
- LAMTOR4 (late endosomal/lysosomal adaptor, MAPK and MTOR activator 4)
- COX8A (cytochrome c oxidase subunit 8A)
- RPL38 (ribosomal protein L38)
- RPL41 (ribosomal protein L41)
- COMMD4 (COMM domain containing 4)
- UQCR10 (ubiquinol-cytochrome c reductase, complex III subunit X)
- MLF2 (myeloid leukemia factor 2)
- UQCRFS1 (ubiquinol-cytochrome c reductase, Rieske iron-sulfur polypeptide 1)
- RPS21 (ribosomal protein S21)
- MYL12B (myosin light chain 12B)
- POLR2E (RNA polymerase II, I and III subunit E)
- MRPL13 (mitochondrial ribosomal protein L13)
- ZNHIT1 (zinc finger HIT-type containing 1)
- ANAPC5 (anaphase promoting complex subunit 5)
- RPLP2 (ribosomal protein lateral stalk subunit P2)
- UBB (ubiquitin B)
- TIMM17B (translocase of inner mitochondrial membrane 17B)
- EDF1 (endothelial differentiation related factor 1)

Decreased expression (15):
- RPL11 (ribosomal protein L11)
- NFKBIA (NFKB inhibitor alpha)
- RXYLT1 (ribitol xylosyltransferase 1)
- LRRC37B (leucine rich repeat containing 37B)
- ZNF740 (zinc finger protein 740)
- CDC20 (cell division cycle 20)
- UBAP2 (ubiquitin associated protein 2)
- RBPJ (recombination signal binding protein for immunoglobulin kappa J region)
- MAGED1 (MAGE family member D1)
- HDAC5 (histone deacetylase 5)
- TOR1B (torsin family 1 member B)
- MYL6 (myosin light chain 6)
- HRNR (hornerin)
- COL1A1 (collagen type I alpha 1 chain)
- RPS14 (ribosomal protein S14)
